Organism: Mus musculus
Source: Enrichr library HDSigDB Mouse 2021
Set type: gene signatures collected for Huntington's disease research
Resource: https://www.hdinhd.org/

Genes (336):
Slc60a1, Adamts8, Myo1c, Rin3, Srpx, Mapk8ip1, Kcnab2, Dusp10, Cd84, Cxcl16, Tmc6, Themis2, Alox5, Agrp, Arr3, Abca6, Hfe, Pld4, Dennd5a, Nxpe2, Sla, Lpcat2, Dmp1, Syn1, Cyth4,
Tifab, Mfng, Il1a, Ptpn3, Setd7, Unc93b1, Kcnj5, Ppox, Cfap53, Pld3, Ccdc3, Vill, Plaur, Inka1, Rfxank, Prss48, Plcg2, Tmem132c, Clec11a, Vrk2, Piezo1, Pctp, Ggt1, Marf1, Ccdc150,
Rbm47, Cthrc1, Map1a, E2f2, Prss35, Kcnab3, Hr, Cytip, Prss12, Unc13d, Hlx, P2ry12, Wdr76, Asap3, L3mbtl1, Slc5a5, Col2a1, Cd74, Sec14l5, Mab21l2, Chrna5, Irf5, Plek, Ngb, Usp43,
Npnt, Fam81a, Ppfibp2, Cacna1g, Nrn1, Gdf9, Drc5, Tspan17, Adcy8, Hapln4, Rtbdn, Ppp3r2, Akain1, Tmem116, Olfm1, Tbr1, Cfap74, Adam32, Rhbdf2, Gng2, Pipox, Stab1, Tyrobp, Apbb1ip, Batf3,
Gmip, Snx22, Cd180, Shank1, Iqsec1, Rnf135, Slc25a45, Ncan, Cd68, Lrig3, Wwox, Aspdh, Chdh, Vsnl1, Nudt1, Flt3, Krt12, Slc1a5, Col24a1, Cpsf4l, Nwd2, Syce1, Pfpl, Slc38a6, Cgas,
Cd48, Tns4, Pik3cg, Tapbpl, Gal3st4, Ncf4, Apobec4, Gpr84, Rinl, Arhgap22, Ipcef1, P4ha3, Slc2a5, Med13l, Fcgr2b, Abca9, Ankrd39, Clic3, Slc16a5, Sh3bp2, Ccr1, Col12a1, Rtkn2, Il10ra, Ece1,
Gpn2, Mst1, Htr1a, Sertm1, C3ar1, Rubcnl, Myo1f, Mllt6, Ptprk, Parvg, Slc2a9, Gp5, Golm1, C1ql3, Rnase4, Dennd2d, Tfpi, Grin2d, Alox5ap, Mlph, Etnppl, Wdfy4, Kif1b, Egln3, Serpina10,
Lrrc26, Hexb, Bco2, Ncf1, Tcfl5, Fcer1g, Lsmem1, Hsd11b2, Cd86, Rhoh, Ncf2, Gngt2, Fgf10, Hpdl, Rcn3, Nptxr, Blnk, Thbs1, Nrm, Mkx, Cyba, Tcirg1, Hcrtr1, Gcnt7, Eya4,
Itga10, Rtn4rl2, B3gnt5, Tmem215, Rassf4, Col4a6, Fhod3, Pcdh7, Rasa4, Slc12a8, Cenph, Hpgd, Gls, Cysltr2, S100a10, Plxnb3, Adap2, Lhfpl5, Ppp1r18, Dok7, Satb1, Marchf10, Fgd2, Gins2, Loxl4,
Sack1h, Adgra1, Cux1, Mc4r, Syt17, Kcnq4, Nckap1l, Kcnb1, Stac2, Cfhr4, Gsg1, Ggn, Sel1l3, Ccp110, Cd37, Slc11a1, Stac3, Neurl2, Slc15a3, Optc, Dennd2c, Niban1, Ccrl2, Adgrd1, Clec5a,
Muc5b, Syngr1, Crybb1, Zc3h3, Htr2b, Rab3il1, C5ar2, Tgfb1, Reep4, Dagla, Zmiz2, Ang6, Ctsc, Eps8l1, Bid, Tnfsf13b, Tmem141, Cenpu, Rasl12, Cnih3, Il21r, Olfml3, Cmklr1, Cpne9, Irf8,
D2hgdh, Slc24a2, Dhrs11, Col23a1, Lsm11, Lag3, Sp110, Lynx1, Phyhd1, Gcnt1, Ptgs1, Myo5c, Slc16a10, Efhd2, Cyp20a1, Aldh3b1, Irf4, Robo3, Ddc, Slc25a18, Cacna1i, Lair1, Mindy2, Bmf, Kdm4d,
Gprc5c, Dock8, Gfod1, Duox1, Herc1, Ly9, Nr2f2, Runx1, Lat2, Gp9, Faah, Podn, Tnfrsf12a, Comtd1, Agt, Fermt3, Spidr, Syp, Hao2, Tent5c, Hpgds, Sash3, Arhgap25, Cd14, Ifitm10,
Nptx1, Ptpru, Klhl35, C1qc, Renbp, F11r, Abi3, Nrros, Bin2, Itgam, Tsku

Gene set: Mouse Microglial Cell Markers (Blue Genes) PMID30811995
Study: PMID:30811995
